Organism: Homo sapiens
Source: CM4AI KOLF21J CRISPRi Gene Perturbation Atlas, Harmonizome

Up-regulated genes (285):
ABHD18, ACAA2, ACP4, ACTG1, ACTL8, ACYP2, ADRA1B, ADRA2A, ADRA2B, ADRB1, AGBL1, AGT, AIF1, AKR7A2, ANXA2R, APOE, ART1, ASAH2, ASB11, ASB9, B4GALT6, BCL7B, BHLHA15, BMX, BPIFA2,
BTC, C16orf96, C19orf38, CABCOCO1, CABP4, CARNS1, CBY2, CCDC9B, CCKAR, CD177, CELF6, CFAP54, CHST5, CIMAP1B, CLDN9, CLEC12A, CLEC18B, CLEC19A, COX4I2, CRB1, DACT2, DEFB109B, DESI2, DHH, DMAC1,
DNAAF2, DRC3, DUOXA1, DYNC2I1, EEF1A1, EFCAB12, EGR2, EIF2S3B, EIF6, EMX2, ENY2, EPN3, EPO, ERMAP, ESYT2, FAIM2, FAM120AOS, FAM180A, FBXO3, FGF8, FIBIN, FLI1, FOLR2, FOXK1, FPR1,
FRRS1L, GABRA6, GABRB1, GAL, GALM, GALR3, GATA4, GATA6, GCKR, GDAP1L1, GFI1B, GGT5, GH2, GLP2R, GNAT3, GPR68, GRAP, GRAPL, GRIFIN, H2BC14, HELZ, HEY1, HK3, HNRNPUL1, HPGDS,
HRH4, HSD17B10, HSD3B7, HTR3C, KCNA4, KCNH7, KCNK15, KLHL33, KLHL6, KLRK1, KRT78, LAMB4, LAPTM5, LCN9, LCT, LDLRAD1, LGALS4, LMOD1, LRRC23, LRRC56, LRRD1, LRTM2, LY6K, LYLDT1, LYRM7,
MAD2L2, MAGEB17, MAJIN, MED24, MEIS3, METTL21C, MISP, MKRN3, MMD, MR1, MRC1, MRFAP1L2, MRPL51, MS4A13, MS4A18, MUC16, MYL10, MYO1G, NANOS2, NAXE, NGB, NOL4L, NPIPB9, NPY1R, NRIP1,
NRROS, NUTM2B, NWD1, OIT3, OMA1, ONECUT3, OR51I2, OR52N1, OR52P1, ORM2, OSTN, OTP, OXR1, P2RX3, P2RY6, PAX2, PCDHGA11, PFDN4, PHB2, PHLDA2, PHOSPHO1, PIGW, PIM2, PIMREG, PMCH,
PPARG, PPARGC1B, PPBP, PPEF2, PPP1R3A, PPP6R3, PPRC1, PRH1, PROSER2, PRR4, PRSS55, PSG9, PSMA7, PSMB10, PTK6, PTP4A1, PXT1, RAB8A, RAB9B, REC114, REV1, RHCG, RPL12, RPL13, RPL18,
RPL19, RPL24, RPL28, RPL32, RPL35, RPL8, RPLP2, RPS15, RPS16, RPS18, RPS19, RPS23, RPS27A, RPS28, RPS3, RPS7, RPS9, RSL1D1, RUNX3, SACS, SAG, SBSN, SCEL, SCN2B, SDHAF1,
SEC23IP, SERTM2, SFR1, SFTPA1, SGSH, SH3TC2, SHBG, SHISA7, SIK1, SIM2, SLC22A10, SLC25A6, SLC2A1, SLC6A2, SLC6A8, SLC7A4, SON, SPAM1, SPDYE4, SPEM1, SPHKAP, SPMIP1, SPMIP9, STMND1, STX2,
SYPL1, SYT11, TAS2R43, TBC1D10A, TBC1D10C, TEKT5, THAP8, THPO, TIGD5, TLCD3B, TM4SF5, TMEM225B, TMEM52B, TNFSF14, TPT1, TREML4, TRIM17, TRIM28, TRIM35, TRIML1, TTLL13, TWIST2, UBE2L6, UGCG, UGP2,
UNC45B, VCX3B, VDR, VPS41, WT1, XCL1, YPEL3, ZC3H11D, ZNF257, ZNF69

Silenced gene: COX6B1
